FZD2 knockdown 96h A549
Homo sapiens, Enrichr library L1000 Kinase and GPCR Perturbations

Set type: genes differentially expressed after knockdown, knockout, mutation or overexpression of the named gene
Resource: https://clue.io/

Up-regulated or higher (300):
LOC157562, SOX15, MRPL46, FAM32A, TRIM52, FMO6P, CACNA1E, CEP43, CFI, MECP2, CSF3, CDK6, RBM6, SYP, UNC45A, TBX6, CNOT2, MGAT4C, AOC2, ARR3, LMAN2, OR7E24, TEX41, FAHD2A, ANGEL2,
HCFC1, MGAT4B, LOC100131532, MYT1, FPR2, KLHL29, LCMT2, TLN1, DHDDS, ALOXE3, GDF11, XRCC6, RAG1, CCDC88C, TBXT, OR3A3, NUCLEOLIN, GIPC1, TBC1D30, IGF2-AS, KIR2DL2, PSME3IP1, FAM234B, SLC4A5, KMT2D,
WSCD1, TUT1, MRPS34, CDKL5, KIAA1614, RGS6, AP5S1, MBD5, SLC22A4, LAIR2, COQ8A, MMP17, SLC12A5, GRM6, FASN, CFDP1, TBX2, SCN8A, DYRK1A, LENEP, TOMM70, NTN3, MTMR10, PSMD5, EPN1,
ATOSB, SNRNP70, IFNAR2, TAS2R14, PNO1, MMP27, KRT24, FBXO21, LOC257152, LARP7, PTGER3, ABCD2, NOL10, HBEGF, KCNJ6, MTSS2, ATIC, KIR2DL1, KRT85, LOC100093698, TMEM165, DKFZP434A062, BMP3, LOC100506571, ATP12A,
PRMT7, ASCC3, IFT38, EMX1, TPT1P8, SAP30L, SLC35E1, SUPT6H, NAIP, C1QTNF1, MMP25, GOLGA8G, EIF2AK1, HLCS, PLEKHG3, BMX, PRKACG, PDE4B, ATP5PB, SAC3D1, GLCE, KLHL35, SHC1, CNR1, EIF4G1,
PIDD1, NMRK1, DNASE1, RNF7, NPRL3, ATN1, TMEM70, AKAP17A, DCUN1D2, GABARAPL2, PDK2, CFAP70, SEC31A, AICDA, ANKRD13C-DT, MEFV, CTIF, FTSJ3, CHRNE, HP, CXCR1, FBXW10B, SLC35A5, ZNF432, CHRNB2,
PROZ, BTN3A1, RREB1, SLC16A8, SMAD5-AS1, FER, SYT12, CEP57, LGI2, PCDHA10, GUCY1A2, DCAF1, HOXB8, VENTX, ZNF335, RANBP10, HRH3, HEMK1, NCR1, KRT8, SERPINA3, ZFHX2, ALDOC, BMP10, MYO9B,
NDOR1, PHF10, INTS12, KIAA1654, INVS, CD4, WDR55, SYDE1, PACC1, AAK1, SYK, ZNF484, DARS2, AMOT, ASIP, MAPK10, MEF2D, IL12RB1, OXT, LARP4, SLC2A11, RCVRN, LILRB3, PDE3B, RBM39,
ST8SIA5, PLXNB2, SLC12A6, RNASE2, CEP83, HOXA3, MAP3K7, NCALD, SLC26A1, LOC157627, ANKRD49, VANGL1, NME3, ZNF518A, MTOR, SNTG2, ATP5F1A, SUSD4, ADRA2B, EIF3A, TUBB7P, CCL24, UROD, BAZ2A, VSTM4,
IL18RAP, TNMD, IGFBP7, SLIT1, AHSG, URB1, HS2ST1, C11orf21, SNX29, SCAND2P, ZBTB7A, MED12, WDTC1, TTLL1, POLH, PLAC4, TLE6, HLA-DRB4, WNT6, EXOC2, MTM1, PPIL6, CEP63, DUX4L8, CD40LG,
TAF1, BEST1, RUSC2, CLEC4M, LPCAT3, ADAMTS7, SMIM2, AGPAT2, PCNP, ANKS1A, COQ7, TMEM8B, ZNF862, OFD1, KCND1, LILRA1, KDM4A, LINC00474, ACSL6, IL3RA, TBC1D29P, GRIK1, PIN1P1, PCDHB12, MAPKAPK5-AS1,
MAPK4, MAT1A, MAPK8, TMPRSS5, CTPS2, INTS1, ARHGEF15, TNPO3, ERN1, FYCO1, DLX4, POTEKP, CASP4, OGA, TSPO2, B3GALT5, NLE1, ALDH1L1, NUPR1, NADK, CEND1, CD22, NCF4, ZNF205-AS1, NDUFAF4

Down-regulated or lower (300):
AARS1, ACAP2, ACP5, ACRV1, ADAM15, ADCYAP1R1, ADORA1, ALOX15, AMBRA1, ANAPC15, ANKRD2, ANKRD7, ANKS1B, AP4E1, APH1B, API5, ARHGAP17, ARL2, ATP1A3, ATP1B1, ATP6V0A2, AUNIP, BCKDHA, BCL2, BHLHE40,
BIN3, BMPR1B, BORA, BRCA2, BRF1, BTN1A1, BUD31, C11ORF48, C1orf174, C2CD2L, CACNA1B, CAMLG, CBLL1, CCDC28B, CCDC70, CCDC85B, CCDC86, CCL21, CD177, CD2BP2, CDC23, CDC6, CDCA8, CDH20, CDH6,
CDON, CENPC, CENPI, CEP152, CLEC3B, CLN6, CLUL1, COPS7B, CRCP, CRNN, CRY2, CSHL1, CSK, CT62, CTRC, CTSD, CX3CR1, CYLC2, CYP2B7P, CYP2F1, DHRS12, DIS3, DNAJC11, DOK3, DPEP1,
DPYSL4, DUSP14, E2F1, EDA2R, EGLN2, EIF4EBP2, ELF2, ELF4, ELK4, ELMO2, EMSY, ERCC6L, ETV2, EVPL, EXOSC2, F12, FBXO3, FIP1L1, FOXB1, GALK2, GAPVD1, GDF15, GLI1, GLTP, GMPS,
GOLGA7, GPR135, GPR25, GPRC5B, GTF2A2, GTF2IRD1, GZMM, H1-0, HAND2, HAUS5, HMGCS1, HNRNPUL2, HPS5, HSP90AB1, HSPA4L, HTR6, IFNA7, IGKV1D-8, IKZF3, IL16, IPO8, ITGAE, IVNS1ABP, JADE2, KCNA3,
KDM3B, KIAA1661, KIF18B, KIF26B, KIF5C, KLC2, KLK13, KLRD1, KPNA2, KPNA3, KRT32, LCT, LDHAL6B, LFNG, LGALS14, LINC00328, LOC100128640, LOC100129648, LOC100505650, LRRC75B, MAK, MAPK8IP1, MCM2, MCM3, MED14,
MLEC, MOS, MPL, MPPED2, MRPL20, MSRB1, MTHFR, MYO1C, NAP1L4, NAPG, NEK2, NEUROD4, NFE2L2, NGLY1, NHERF2, NIPA2, NIPSNAP1, NKX2-8, NPDC1, NPEPL1, NR2C2, NRIP2, NUP188, NUP205, NUP50,
ODZ3, OXA1L, PAAF1, PAIP1, PALB2, PARD6B, PARPBP, PBLD, PBXIP1, PDCD1, PEPD, PGM1, PHOX2A, PIK3R4, PIWIL1, PIWIL2, PLAGL2, PLEKHH3, PLK4, PLSCR4, PMS2P3, POLR3K, POMC, POU3F4, PPFIBP1,
PPM1A, PPP1R10, PPP2R5A, PRDX3, PRM2, PRSS1, PRSS2, PSD, PTGDR, RAB3A, RAPGEF2, RASSF4, RBBP9, RBM5, RBMS3, RBMXL2, RCE1, RCN2, RECQL5, REEP1, RET, RIF1, RLF, RNF2, RPL27,
RPS13, RPS15, RPS2, RPS20, RRAGA, SCAMP2, SCG2, SCIN, SEC14L4, SETD2, SGCB, SH3GLB1, SIM1, SLC22A2, SLC7A8, SLC9A3, SMIM14, SMUG1, SNX11, SOS2, SPG21, SPG7, SPINT1, SPRR2C, SPTBN2,
SSH1, ST8SIA3, STEAP4, STK11, STMN3, STX17, SYT5, TAS2R7, TEX13A, TFPI2, TGS1, THBS3, TM2D3, TMEM248, TNP1, TOP3A, TOR1A, TP53TG5, TPI1, TPTE, TRAIP, TREH, TSBP1, TSG101, TSKS,
TSSK1B, TTC12, TTLL5, TUBA4A, TYMS, UBQLN3, UCHL5, ULBP2, UNC5C, USP15, USP27X, VEGFB, VGLL4, WDR76, WIPF1, ZCCHC10, ZCCHC8, ZDHHC13, ZFP36L1, ZFR, ZNF239, ZNF419, ZNF426, ZNF557, ZWINT
